OXER1 knockdown 96h HCC515
Homo sapiens, Enrichr library L1000 Kinase and GPCR Perturbations

Set type: genes differentially expressed after knockdown, knockout, mutation or overexpression of the named gene
Resource: https://clue.io/

Up-regulated or higher (300):
RHEB, BCL2L1, HYAL2, SALL2, TIMM17A, RASIP1, EPB41L4A, CACNB3, CDK2, TPTE, WDR6, EPB41L5, TBX4, CUL7, NOP14-AS1, PCDHGA11, OR3A2, OR2B6, MAPK4, ZNF550, POLR1F, FBXL18, MAGEA10, CTAGE1, SGSM3,
PCDHGC3, FBXO38, DCAKD, GUCA1B, GPR21, SDHAF3, RIPOR2, C2orf68, PDE6B, QPCTL, USP18, RAB9BP1, MAP2K5, ZSCAN31, WRNIP1, LOC100287483, TACC2, THAP9, RXFP3, IGBP1, PACS1, POLM, PGC, PHF3, AP1S2,
SERPINI2, NR2F6, AURKC, TUBBP5, SLC6A7, PRKD3, FLAD1, TMEM47, MGAT4A, CCDC40, ETAA1, H4C7, CDKL3, QTRT1, HDAC4, MTSS2, LPL, ZNF500, OR11A1, ARMC9, MGAT3, AP4E1, ZFP37, AP1B1, KIDINS220,
OLAH, ERCC5, EYA1, OVOL2, IK, ZNF471, TBC1D19, GFOD3P, DAPK3, CREBZF, STAU2, ATRN, FRMPD1, SLC9A3, ROCK1, BRSK2, DCC, SLIT1, ZNF440, HNRNPUL2, GJB1, CNOT8, TBCE, PVRIG, SPARCL1,
GLO1, ABCC9, MAU2, GUCY1B2, ASB4, PATZ1, NEO1, RASA3, EXOC2, CSPP1, CTDSPL, MYCNOS, TBL3, ZNF780B, ROBO4, IFT38, POU6F2, TIGD6, HSPB1, HSP90AB1, ZNF549, PRKRA, FBXO40, TRGV5, SPATA6,
RNH1, TNK1, TUBB1, AVPR2, DYNC2H1, SPAG6, FYCO1, TRPC5, IRF3, ZNF37BP, ITPA, H4C13, OAZ3, ZSCAN16, ATP8B3, TUSC2, CSN2, LRRC3, ZNF391, DKFZP547G183, MAGEA8, INTS1, PIK3R3, RPS14, ZYX,
SPI1, IL2, MSI1, PKD2L2, MCF2L2, JRK, OPRL1, YWHAZ, SNTG2, POU1F1, THOC5, LMTK2, MAL, MAGEC2, DNAAF1, SLC45A2, H2AC17, KDM4B, TUBGCP5, ALPI, LIPE, ZNF675, FAS, OGFOD2, CACTIN,
DPP3, C3orf36, DNAJB12, IGHG1, EPAS1, TUB, KRT84, HEMK2, GAS8-AS1, ZNF225, CCL22, MED28, HES2, APC, PLXNB1, H2BC15, CDKL5, ARRB1, BRF1, EPO, DCUN1D2, AKT2, ZFPL1, ALDOC, WDR25,
NISCH, SZT2, IFT46, DMP1, LIG3, IKBKB, LOC440792, GNAS, KMT2D, CXXC1, TMEM184B, TAB1, ZC3H7A, TLX2, IKZF1, CYSLTR2, DEF8, BRD8, FZR1, PNRC1, C3AR1, PTP4A3, POU3F4, NOL6, SPACA1,
KCNMB2, XYLB, TNN, MYH15, MCM3AP, PDX1, PCMT1, HDAC6, ZNF33B, VIPR2, ST3GAL1, LIG4, TAF1, ALS2CL, PSORS1C1, TAOK2, LDHAL6B, SNRNP70, TOP3A, HOXA6, DNAJC22, ITFG2, LOC100499177, MAPKAPK5-AS1, DSTYK,
ATG12, FAM193A, HEMK1, HLX, CFAP46, FUT5, EPCIP, LOC100129648, FBXL8, DDX18, KDM4C, ADRB2, SEC62, ACTR5, SAMD9, MLLT3, GSE1, INTS8, TMEM259, TBC1D22B, TDP2, INPP5J, PAX3, PPARA, NEBL,
KLK15, MAGEL2, PBXIP1, SIRT6, ATXN2L, MGC4859, GSTT1, CCT8L2, KCNH6, IFNA17, PRPS1L1, MRTFA, CCL17, MSH4, OCA2, LOC100134713, KIF24, ZNF132, VAV3, B9D1, PLA2G1B, NPAP1, PREPL, ACE, ZBTB7C

Down-regulated or lower (300):
SPRY4, MICALL1, PIK3C3, ASIC3, KIR2DL5A, PRRG1, TRIM33, DPF3, HMG20A, PPP3CB, UGGT1, IL36A, PHLDA2, TFAM, GJB4, IFIT5, SP2, BEGAIN, ICMT, UBB, LRRC20, CTC1, OGN, CYP2C19, SLC35F5,
TRIM44, POLDIP2, ABCC3, GBP1, TMBIM4, PGAP4, KLRD1, HYAL4, KIF21B, CCDC69, FGF7, PRKG2, ETV7, FNDC8, RPS29, CHST12, FOXN1, STEEP1, DPP6, B3GNT4, MVB12B, TRPM6, SHBG, DENND1C, ADAP2,
CD244, EYA2, C1orf216, NKX2-8, XIAP, GCNT2, ARMH3, ADCY1, STK11, REPS1, KIAA0232, MRTO4, PSMA1, MMP27, SLCO1A2, APOOL, STAG1, PCTP, GYG2, CYP3A43, PIGC, OSM, GPR3, FUBP3, ACTL7A,
NRDE2, NAA35, CES1P1, OSBP, RPL6, IRF2, CASP4, TRPC7, ZNF510, ECE2, BARX2, LRRC8E, LAG3, TBX2, HADH, HLA-A, OR12D2, TRIM48, ZMIZ2, GCGR, RPS4X, CCDC25, ZBTB25, NDUFS4, RMND5A,
PSMD2, RPL23A, GRIK3, ZBTB43, INVS, TIMM9, ISCA1, OR52A1, BNIP1, RPL41, SEMA4A, RBM34, FHL2, CLN6, FEN1, BRCC3, KIF15, GSN-AS1, RPIA, SHMT1, MAP7D1, ZZEF1, ATPAF2, DKFZP434A062, TNFSF11,
RND1, REEP1, KCNJ14, DERL2, LOC100130741, ADAM19, BIRC5, CREM, RADX, NDC80, CLOCK, BUD31, CASP10, MYOG, DUSP9, PARVB, ANXA13, AOC2, GAPDH, SLC26A4, FXR2, UNC5C, DRD4, SH3BGRL3, KLHL20,
NDUFV2, TSSC4, HSD17B10, DDX31, IRF8, ARL4C, PEX3, UFL1, EXD2, COL3A1, CRYGC, ADARB2, OXT, MFAP3L, KLRC4, CAMK2B, FXN, YJU2B, DTNB, TAGLN3, NEMP1, TRAC, LIM2, GTF2E2, ATP7B,
IER3, GABPB1, LUZP4, CD160, TBC1D30, DCK, CD44, CLEC2D, PRELID3A, ELK4, C10orf88, DDAH1, RAP2B, NDUFB8, CTNNAL1, SMPD1, GDF15, CENPS, STAMBPL1, CUTC, CLEC16A, CPN2, CCKAR, NUP160, UGCG,
POLR1B, CDC25A, MICOS10P1, UXS1, GLRA2, ENPP4, ALPL, CRTC1, GNL3L, GPATCH4, FAM182A, PLEKHB2, PYGO1, PRUNE1, NCBP3, ANXA2, MATN4, SLC25A42, RPP30, MTMR8, EPB41L4B, CSPG5, C9ORF38, RGSL1, PLOD3,
VPS37C, CETN1, KCNJ2, RPS10, CXCR6, NT5M, SAXO6, ENOPH1, PNMA2, SNIP1, LINC00837, VIM, ST3GAL2, PHF20L1, ARAF, NCAPD3, ADAM12, CEP83, MPP3, CYP2R1, SMC5, ABRAXAS2, MBD3, BRS3, DIAPH1,
PDCD5, CHRNA10, ACKR2, CDKN2D, CLK3, NUP54, ZNF783, DLX4, KAZN, PRR11, CACNA1A, DKKL1, NOP14, TCL1A, HERC2, ATP6V0E1, RAD23A, SLC9A7, CEBPZ, RERE, BORA, PRSS1, ABCB4, NOP16, HSPA1L,
NPHS2, CEACAM3, NDUFAF4, SLC9A6, MORC1, C1orf35, HIF1AN, LINC03124, GZMH, GMEB1, MAP2K4, HLA-C, CUEDC2, SPART, EEF1AKMT2, MRNIP, LONRF3, CMKLR2, MRPL18, CENPM, KRT8P12, PTGDR, RWDD3, MYBPC3, TBL1Y
